luteolin-3041
Homo sapiens, Harmonizome dataset CMAP Signatures of Differentially Expressed Genes for Small Molecules

Set type: small molecule perturbation
Association: gene-small molecule associations by differential expression of gene following small molecule perturbation
Measurement: gene expression by microarray

Increased expression (97):
- RARB (retinoic acid receptor beta)
- SNAI1 (snail family transcriptional repressor 1)
- THBS1 (thrombospondin 1)
- NUP88 (nucleoporin 88)
- TACR1 (tachykinin receptor 1)
- ABCF2 (ATP binding cassette subfamily F member 2)
- ZNF177 (zinc finger protein 177)
- RPL31 (ribosomal protein L31)
- IL24 (interleukin 24)
- AOC2 (amine oxidase copper containing 2)
- CCL27 (C-C motif chemokine ligand 27)
- TG (thyroglobulin)
- SLC17A7 (solute carrier family 17 member 7)
- ZNF276 (zinc finger protein 276)
- TF (transferrin)
- RGS5 (regulator of G protein signaling 5)
- LOC157562
- CEL (carboxyl ester lipase)
- CTNND1 (catenin delta 1)
- SLCO2A1 (solute carrier organic anion transporter family member 2A1)
- OVGP1 (oviductal glycoprotein 1)
- HTR2B (5-hydroxytryptamine receptor 2B)
- ALDH8A1 (aldehyde dehydrogenase 8 family member A1)
- PRDM2 (PR/SET domain 2)
- CREM (cAMP responsive element modulator)
- DSG3 (desmoglein 3)
- OMG (oligodendrocyte myelin glycoprotein)
- NPR3 (natriuretic peptide receptor 3)
- EGR3 (early growth response 3)
- MSH4 (mutS homolog 4)
- RFPL3S (RFPL3 antisense)
- SARM1 (sterile alpha and TIR motif containing 1)
- ZNF137P (zinc finger protein 137, pseudogene)
- PDE4DIP (phosphodiesterase 4D interacting protein)
- NEB (nebulin)
- ESR1 (estrogen receptor 1)
- CDH10 (cadherin 10)
- TPH1 (tryptophan hydroxylase 1)
- APOLD1 (apolipoprotein L domain containing 1)
- KCND1 (potassium voltage-gated channel subfamily D member 1)
- CARD10 (caspase recruitment domain family member 10)
- HBEGF (heparin binding EGF like growth factor)
- BTBD18 (BTB domain containing 18)
- TNFRSF10D (TNF receptor superfamily member 10d)
- RBBP9 (RB binding protein 9, serine hydrolase)
- ETV7 (ETS variant transcription factor 7)
- PAQR6 (progestin and adipoQ receptor family member 6)
- PHF7 (PHD finger protein 7)
- NXPE4 (neurexophilin and PC-esterase domain family member 4)
- TAS2R4 (taste 2 receptor member 4)
- CCL20 (C-C motif chemokine ligand 20)
- TAC3 (tachykinin precursor 3)
- CRYBG2 (crystallin beta-gamma domain containing 2)
- RGS6 (regulator of G protein signaling 6)
- SRR (serine racemase)
- IER3 (immediate early response 3)
- NR4A3 (nuclear receptor subfamily 4 group A member 3)
- CRABP2 (cellular retinoic acid binding protein 2)
- GCM1 (GCM transcription factor 1)
- CRACDL (CRACD like)
- N4BP2L2 (NEDD4 binding protein 2 like 2)
- TNF (tumor necrosis factor)
- MYH2 (myosin heavy chain 2)
- ATP13A2 (ATPase cation transporting 13A2)
- KLHL3 (kelch like family member 3)
- PSMD5 (proteasome 26S subunit, non-ATPase 5)
- DUSP4 (dual specificity phosphatase 4)
- AOC3 (amine oxidase copper containing 3)
- QPCTL (glutaminyl-peptide cyclotransferase like)
- FLOT1 (flotillin 1)
- MICOS10P1 (MICOS10 pseudogene 1)
- ZBTB1 (zinc finger and BTB domain containing 1)
- RNF6 (ring finger protein 6)
- ZRSR2P1 (ZRSR2 pseudogene 1)
- MTHFR (methylenetetrahydrofolate reductase)
- RNF39 (ring finger protein 39)
- TAF9B (TATA-box binding protein associated factor 9b)
- RRAS2 (RAS related 2)
- SCG5 (secretogranin V)
- KCTD17 (potassium channel tetramerization domain containing 17)
- KRCC1 (lysine rich coiled-coil 1)
- ST20 (suppressor of tumorigenicity 20)
- FOSB (FosB proto-oncogene, AP-1 transcription factor subunit)
- AMACR (alpha-methylacyl-CoA racemase)
- EDIL3 (EGF like and discoidin domains 3)
- AVIL (advillin)
- NT5E (5'-nucleotidase ecto)
- NR4A1 (nuclear receptor subfamily 4 group A member 1)
- BAGE (B melanoma antigen)
- MYH3 (myosin heavy chain 3)
- GABARAPL1 (GABA type A receptor associated protein like 1)
- PCBP4 (poly(rC) binding protein 4)
- TGFBR2 (transforming growth factor beta receptor 2)
- NR4A2 (nuclear receptor subfamily 4 group A member 2)
- ACSM1 (acyl-CoA synthetase medium chain family member 1)
- SMPD1 (sphingomyelin phosphodiesterase 1)
- CHST7 (carbohydrate sulfotransferase 7)

Decreased expression (100):
GCNT1, DIXDC1, SLC29A2, GFI1, ICAM2, ADGRA3, DEPTOR, LPAR6, HCAR3, ABHD3, TRMT11, HDAC9, ZNF345, HSPA4L, CPAP, TTC27, NCF1C, KBTBD11, ZHX2, FUT4, H2AC11, NCS1, CUTC, DNAJC12, EMG1,
TRPC4AP, BBS7, RHOBTB1, CEP83, FUCA1, ARHGEF3, RPE, SERINC5, MS4A6A, DDX31, ABCA5, CHORDC1, GPR63, AGL, CRYBB2P1, SPC25, CEBPA, PLS1, DCPS, THBS4, ENAH, CHST12, ADRB2, MTR, FAAP100,
WT1, CBR1, KCNN2, XAF1, LMNB1, ISOC1, IFI35, SLITRK5, HSPA1L, IRF8, BAG2, TRABD, PLCG2, NOD1, CLTCL1, NTSR1, HK2, TLR2, C11orf21, TRHDE, OCEL1, TEC, GPD1L, CD9, PDZD7,
PLA2G4A, ADSS2, JADE3, TMEM268, INPP4B, MCRS1, EEF2KMT, GPR85, DPY19L2P2, TGIF2, METTL1, SMYD3, CCR2, SFMBT1, PAQR3, FGL2, LXN, ZNF248, LINC00597, CA2, CHST10, SERPINB2, NFE2, MINDY1, CYSLTR1
